Set: Pyridine-223 mg/kg in Water-Rat-Kidney-5d
Species: Rattus norvegicus
Database: Enrichr library DrugMatrix
Set type: genes differentially expressed in rat or human cells and tissues after a compound
Resource: https://ntp.niehs.nih.gov/drugmatrix/

Up-regulated or higher (333):
Aadat, Abcc4, Abhd17c, Acaa1b, Acaa2, Acadvl, Acox1, Acsl1, Acsm2, Adh1c, Adhfe1, Adi1, Agrn, Agxt2, Ak3, Ak4, Akr1a1, Akr7a3, Aldh6a1, Anapc2, Ankrd13c, Ankrd37, Anp32a, Anp32e, Apoe,
Arf4, Arfgap3, Arid2, Arl8b, Atad1, Atp1b3, Atp5f1a, Atp5f1c, Atp5f1d, Atp5pb, Atp6ap2, Atp6v0e2, Atp6v1a, Atp6v1c1, Atp6v1c2, Bdh2, Bex3, Bkgd, Bri3, Bsg, Btbd2, Bzw1, C13h1orf115, C17h6orf62-ps1, C1qbp,
C7h8orf82, Calm3, Canx, Ccdc47, Cd63, Cdc50a, Cdk19, Cdo1, Chd1l, Cib1, Cidea, Cipc, Cisd1, Cldn3, Cldn7, Clp1, Coa5, Comt, Copb2, Coprs, Cpeb4, Cpt1a, Cryab, Cryz, Cs,
Csrp1, Cth, Ctsd, Ctsl, Cyb5a, Cycs, Cyp1a1, Cyp2e1, Cyp4a8, Dab2ip, Dazap1, Ddc, Ddx27, Decr1, Degs1, Dgat2, Dgkg, Dhtkd1, Dnaja2, Dnajc8, Dpp4, Dusp2, Echs1, Ehhadh, Eif5,
Emc10, Emc3, Epcam, Ephx1, Eps8, Esd, Etf1, Etfb, Ethe1, Etnk1, Ezr, Fbp1, Fbxw11, Fbxw5, Fh, Fhl1, Fkbp5, Fmnl1, Fmo1, Fmo3, Folr1, Fth1, Gadd45a, Galm, Gamt,
Gclc, Gclm, Gdi2, Ggh, Gk, Glul, Grhpr, Gspt1, Gsr, Gsta2, Gstm1, Gstp1, Gstt3, Haao, Hacl1, Hadhb, Herpud1, Hibadh, Higd2a, Hipk1, Hmga2, Hmgn1, Hnrnpa1, Hnrnpf, Hnrnpk,
Idh3g, Itgb1, Itprid2, Ivd, Ivns1abp, Kcna2, Kdelr1, Khk, Kiaa1191, Klf15, Klf9, Lage3, Lamtor2, Larp4b, Ldha, Lhpp, LOC103690178, LOC120102456, LOC685548, Macrod1, Marchf6, Mgat4b, Mgp, Mgst1, Mif,
Minpp1, Mrfap1, Mrpl10, Mrpl16, Mrpl43, Mrps12, Mrps18b, Mrps9, Msrb1, Mtmr2, Mtmr6, Napa, Nat8f3, Ndel1, Ndufb10, Ndufs7, Necap1, Nfib, Nipsnap1, Nit1, Nlgn2, Notch2, Npm1, Nr0b2, Nr1d2,
Nudt4, Nus1, Osgin1, Oxa1l, Pabir1, Pacsin2, Pah, Palm2akap2, Pbld1, Pcbp1, Pccb, Pck1, Pdk2, Pecr, Per1, Pgam1, Pgap6, Pgk1, Pgrmc1, Pi4ka, Plau, Plbd2, Plekhb2, Plpbp, Pnpla2,
Podxl, Popdc2, Ppcs, Ppfia4, Ppm1b, Ppp2ca, Ppp2r1b, Prkd3, Prodh1, Psma1, Ptgds, Ptpn11, Pxmp4, Pyroxd2, Rab11b, Rac1, Rad23b, Rapgef5, Rb1, Rbm8a, Rbpms2, Rdh10, Retsat, Rfk, Rhcg,
Rhoa, Rhot1, Rida, Rin2, Rmdn3, Rmnd5a, Rnf10, Rnf181, Rnf5, Rnps1, Rraga, Sdcbp, Sdhb, Sds, Sec31a, Selenbp1, Serp1, Serping1, Slc13a2, Slc17a5, Slc19a1, Slc22a12, Slc22a5, Slc25a10, Slc25a3,
Slc27a2, Slc31a1, Slc37a4, Slc38a2, Slc38a3, Slc3a1, Slc3a2, Slc4a4, Slc6a18, Slc6a8, Slc7a7, Slc7a9, Smagp, Snw1, Snx5, Srsf5, Stard7, Stat3, Suclg1, Sult1c2a, Dst, Sumo3, Sypl1, Tacr1, Taldo1,
Tcp1, Tff3, Thada, Tmbim6, Tmed2, Tmem150a, Tmem252, Tmlhe, Tmt1a, Tnfsf12, Tns1, Tollip, Tomm20, Tomm22, Tpm4, Tpt1, Tsc22d3, Tst, Txnip, Uba2, Ube2b, Ube2z, Ubqln1, Ugdh, UGT1A6,
Unc5a, Upb1, Uqcrc2, Uso1, Wbp2, Ybx3, Zfp354a, Zfp638

Down-regulated or lower (267):
Acly, Acsl4, Acy1, Adamts1, Adora3, Aif1, Anpep, Anxa1, Apcs, Apoo, Arhgef18, Arl6ip5, Aspa, Atp1b1, Atp5mc1, Atp5mc3, Atp5mf, Atp5po, B3galnt1, Babam2, Banf1, Bbs2, Bckdhb, Bend5, Bmal1,
Bnip3l, Bola1, Btf3, Btg2, C18h18orf32, C1galt1c1, Calm2, Calml4, Ccdc126, Ccl2, Ccl6, Ccnl1, Cd74, Cdkn1c, Chchd3, Churc1, Ciapin1, Clns1a, Cltrn, Cmbl, Cndp1, Cog2, Col4a5, Cope, Cops4,
Cops6, Cops9, Cox14, Cox19, Cox7b, Crym, Cstb, Ctsh, Cx3cl1, Cxcl12, Cxxc5, Dao, Dcn, Dcxr, Defb1, Dlc1, Dnajc15, Dnpep, Dph3, Dpp7, Dram2, Eef1e1, Enpep, Fads1, Fahd2a,
Fbln5, Flna, Fmc1, Fos, Fxyd2, G6pc1, Gal, Gatm, Gc, Glod5, Gng13, Gprc5c, Gsta3, Gucy1b2, H1f0, Hao2, Hbs1l, Hexa, HIST1H4B, Hnrnpm, Hspa8, Hspe1, Iah1, Ibsp, Igfbp5,
Immt, Irf1, Irf2bpl, Jtb, Kank1, Kdelr2, Krt7, L1cam, Lactb2, Lamp1, Laptm4b, Lgals3bp, Lmcd1, LOC100910973, LOC302085, LOC690109, Ltap1, Lyz2, Maged2, Mal2, Manba, Map3k12, Mapt, Marcks, Mdh2,
Mgat3, Mpc1, Mrpl15, Mrpl52, Mrpl53, Mrps23, Mrps25, Mrps33, Mrps5, Mtarc2, Mtmr11, Ncbp1, Ndufb5, Ndufb8, Ndufs2, Ndufv2, Nedd8, Nek7, Nid2, Nme2, Nptxr, Nrep, Nudt18, Nudt7, Oplah,
Pacc1, Park7, Pcolce, Pdcd6ip, Pdia3, Pfdn5, Pgcka1, Pias1, Pklr, Plat, Pnrc1, Polr2f, Polr2g, Ppfibp1, Ppp3ca, Prdx2, Prph, Psma4, Psma5, Psma6, Psmb3, Psmb7, Psmc2, Psme1, Psph,
Ptprj, Pts, Rab29, Rab5if, Ran, Rarres2, Rbbp7, Rbis, Rbp1, RGD1561181, RGD1564906, RGD1565157, Rhoc, Rnasek, Rnaset2, Rnf130, Rnls, Rpl10, Rpl12, Rpl32, Rpl35a, Rpl39, Rpl6, Rps10, Rps11,
Rps17, Rps19, Rps3a, Rps6, Rpsa, S100a16, S100a4, Samm50, Sar1b, Sat2, Scnm1, Scrn2, Sdhd, Selenof, Selenow, Slc22a18, Slc25a30, Slc35b3, Smad5, Snrpel1, Sod1, Sostdc1, Sparc, Spp2, Sptbn1,
Src, St3gal6, Stmn1, Stt3b, Sub1, Taf13, Tagln, Tagln2, Tbca, Tceal9, Tfam, Tgm2, Tgoln2, Timm10, Timm10b, Tmed7, Tmem134, Tmem14c, Tmem175, Tmem223, Tmem256, Tmem50a, Tpcn1, Trim35, Tspan12,
Tspan8, Txn1, Tyrobp, Ubl3, Uqcc2, Uqcrh, Urod, Use1, Usp2, Vdac2, Vdac3, Vps29, Washc3, Ypel3, Zfand6, Zfp36l1, Zfp36l2
